Gene set: Entrectinib_SW 1271
Species: Homo sapiens
Database: Harmonizome dataset Tahoe Therapeutics Tahoe 100M Perturbation Atlas
Description: Entrectinib perturbation in SW 1271 cell line (Tahoe Therapeutics)
Set type: drug perturbation
Association: gene-drug perturbation associations by differential expression of gene following drug perturbation
Measurement: gene expression by RNA-seq

Increased expression (100):
SLC2A3 MT2A SNX14 ZNF292 SCD NEDD4 SLC4A7 KMT2E FTH1 ZEB1 ANGPTL4 HDGF GOLGB1 BIRC6 SETD5 CALU PNISR POLR2A TXNRD1 SREK1 EIF1 RPS3 MAP2K1 YAP1 CHD1
TSC22D2 XRN2 ACSS2 EZR HSPA4 CKAP2L P4HB FMNL2 CREBRF ARHGAP21 POTEF FCHSD2 MMAB MSN PFN1 ARL15 DHX34 CSNK1A1 RBPJ SFXN1 ARF4 MAP3K7 RPL3 IGF2R POLR2B
AKAP13 HMGXB3 NCKAP1 IKBIP RPS6KC1 EPS8 SAFB ATP2A2 ARID2 HSP90B1 POM121 HSPA9 RUNX1 GALK2 MINDY2 ANKIB1 PRKD3 TPD52 PTPN14 AHCYL1 ASPH NT5E STAT1 MAGI3 GAN
GABARAPL1 KLHL7 MED15 ERRFI1 HNRNPC OASL BMERB1 IGF2BP2 ESYT2 ID1 MAP4K3 TENT2 SRRM2 INSIG1 PACSIN2 XPO6 SRP54 SET ITGAV RPL21 SHB CD46 SUCO FTL CNOT8

Decreased expression (100):
LDHA, PTMA, TMSB10, RBM39, PHLDB2, ANKRD11, SRGAP1, ZBTB20, ANXA2, FNDC3B, CRIM1, FMN1, SMYD3, LPP, ACTG1, TRIO, DST, PITPNC1, CLIP1, TPT1, UBE2E2, TAF1D, CANX, IGF1R, LOC112694756,
ASXL1, SEMA3A, RBMS1, HILPDA, TPM4, SMURF2, DYNC1H1, RSF1, NCEH1, DIAPH3, AHNAK, HMGA2, IMMP2L, BPTF, PDE8A, ANKRD28, ASH1L, ZBTB38, STARD13, MNAT1, WAC, NUCKS1, SLC38A2, ERC2, ERC1,
WWTR1, LCORL, THSD4, PRH1, DERA, RPS25, RACK1, SAMD4A, RNF213, ANXA1, EXOC6B, CUX1, MAP3K20, YWHAE, NALCN, INTS6, NAV3, S100A10, PAFAH1B1, SERPINE2, CD2AP, RDX, HSP90AA1, ELL2, EVI5,
GOLGA4, ARHGEF12, AP3B1, MAPKAP1, IGFBP3, RAD51B, APBB2, MACF1, SEMA3C, ECT2, BASP1, SMURF1, RHEB, TCF25, EXT1, ATM, DPYD, ST3GAL3, ANO6, ZNF638, ABI1, SMAD2, CALM1, TOM1L2, RPS8
